Gene list: CPC009 HA1E 6H-BRD-K81365078-10.0
Species: Homo sapiens
Database: Enrichr library LINCS L1000 Chem Pert
Set type: genes differentially expressed after treatment with a drug or compound
Resource: https://clue.io/

Up-regulated or higher (37):
- ABAT (4-aminobutyrate aminotransferase)
- ABCA1 (ATP binding cassette subfamily A member 1)
- ADRA1A (adrenoceptor alpha 1A)
- AHNAK (AHNAK nucleoprotein)
- ANKRD12 (ankyrin repeat domain 12)
- AP1M2 (adaptor related protein complex 1 subunit mu 2)
- APBB2 (amyloid beta precursor protein binding family B member 2)
- AQP1 (aquaporin 1 (Colton blood group))
- ATP6V0C (ATPase H+ transporting V0 subunit c)
- ATRX (ATRX chromatin remodeler)
- B3GALT1 (beta-1,3-galactosyltransferase 1)
- BAZ2A (bromodomain adjacent to zinc finger domain 2A)
- BNC2 (basonuclin zinc finger protein 2)
- C6orf62 (chromosome 6 open reading frame 62)
- CAPZA2 (capping actin protein of muscle Z-line subunit alpha 2)
- CD8A (CD8 subunit alpha)
- CDH15 (cadherin 15)
- CLN3 (CLN3 lysosomal/endosomal transmembrane protein, battenin)
- CORO1A (coronin 1A)
- CTRB2 (chymotrypsinogen B2)
- DIPK2B (divergent protein kinase domain 2B)
- DSP (desmoplakin)
- DUOX2 (dual oxidase 2)
- EHD1 (EH domain containing 1)
- EIF2B3 (eukaryotic translation initiation factor 2B subunit gamma)
- ELK4 (ETS transcription factor ELK4)
- EP300 (EP300 lysine acetyltransferase)
- GAPDH (glyceraldehyde-3-phosphate dehydrogenase)
- HEBP1 (heme binding protein 1)
- HEMK1 (HemK methyltransferase 1, mitochondrial release factors N(5)-glutamine)
- HLTF (helicase like transcription factor)
- HOXA11 (homeobox A11)
- IDH2 (isocitrate dehydrogenase (NADP(+)) 2)
- POLD4 (DNA polymerase delta 4, accessory subunit)
- PTK2B (protein tyrosine kinase 2 beta)
- PWP1 (PWP1 homolog, endonuclein)
- SYNGR3 (synaptogyrin 3)

Down-regulated or lower (45):
- ZYX (zyxin)
- CBFA2T2 (CBFA2/RUNX1 partner transcriptional co-repressor 2)
- RECK (reversion inducing cysteine rich protein with kazal motifs)
- BEX4 (brain expressed X-linked 4)
- BTF3P11 (basic transcription factor 3 pseudogene 11)
- JUN (Jun proto-oncogene, AP-1 transcription factor subunit)
- C11orf71 (chromosome 11 open reading frame 71)
- CUL5 (cullin 5)
- ZNF84 (zinc finger protein 84)
- DUSP26 (dual specificity phosphatase 26)
- ZNHIT2 (zinc finger HIT-type containing 2)
- ZSCAN12 (zinc finger and SCAN domain containing 12)
- ZRSR2 (zinc finger CCCH-type, RNA binding motif and serine/arginine rich 2)
- WNT7A (Wnt family member 7A)
- REEP4 (receptor accessory protein 4)
- PKLR (pyruvate kinase L/R)
- DDR2 (discoidin domain receptor tyrosine kinase 2)
- ZNF821 (zinc finger protein 821)
- NRP1 (neuropilin 1)
- RPA1 (replication protein A1)
- ZNF93 (zinc finger protein 93)
- POLR1HASP (POLR1H antisense, pseudogene)
- HUNK (hormonally up-regulated Neu-associated kinase)
- ZNRF4 (zinc and ring finger 4)
- ANO10 (anoctamin 10)
- HUS1 (HUS1 checkpoint clamp component)
- ZSCAN16 (zinc finger and SCAN domain containing 16)
- RPL18 (ribosomal protein L18)
- ZPBP (zona pellucida binding protein)
- WSB2 (WD repeat and SOCS box containing 2)
- DTX2 (deltex E3 ubiquitin ligase 2)
- ZZEF1 (zinc finger ZZ-type and EF-hand domain containing 1)
- ZP2 (zona pellucida glycoprotein 2)
- KLHL26 (kelch like family member 26)
- NPEPL1 (aminopeptidase like 1)
- PTPRJ (protein tyrosine phosphatase receptor type J)
- HNRNPA3 (heterogeneous nuclear ribonucleoprotein A3)
- DR1 (down-regulator of transcription 1)
- RREB1 (ras responsive element binding protein 1)
- ZNHIT1 (zinc finger HIT-type containing 1)
- GM2A (ganglioside GM2 activator)
- ZNF839 (zinc finger protein 839)
- PDE4DIP (phosphodiesterase 4D interacting protein)
- BMP15 (bone morphogenetic protein 15)
- URI1 (URI1 prefoldin like chaperone)
